CPC004 PC3 6H-geldanamycin-10.0
Homo sapiens, Enrichr library LINCS L1000 Chem Pert

Set type: genes differentially expressed after treatment with a drug or compound
Resource: https://clue.io/

Up-regulated or higher (81):
HSP90B1, ATXN1, PHGDH, CAPZB, GLO1, NREP, FOXRED2, ITGBL1, ACAN, PRB1, TGM2, IGHM, PNLIPRP2, CEP135, AKAP9, FNBP1, CDH3, AMZ2, DICER1, ENSA, CZIB, BSPRY, DPM3, CCNC, AKAP8L,
ERLIN1, OTOF, GRID2, ATP11B, MPC2, FSCN1, PKP3, GID8, AURKA, CASP1, HBB, C5, ACP1, ASRGL1, FASTKD1, STIMATE, ARHGEF6, C6orf62, PLS1, CPS1, CCDC144A, CCL25, EGOT, IL1RN, DDX19A,
CNTN1, CEACAM1, CDHR1, MELK, POLG2, ACAP1, GDI2, ZNF586, HESX1, GADD45A, GAPDH, ACTN2, COQ8A, HNF4G, PTK2B, FUBP1, ACSS3, JUN, RPA2, PRKAG2, EPOR, HSPH1, DEPDC1, GBE1, DNMT3A,
CPS1-IT1, IDH2, RITA1, UBE2L6, GNG12, EPN2

Down-regulated or lower (37):
ABCC8, ADGRL4, ARHGAP35, ARID5B, ASAP2, ATF1, BCKDHB, BDH2, CARMIL1, CDH17, CDK16, CDKN2D, CEACAM5, EED, EFCAB11, EIF1AX, EPAS1, EZH2, HNRNPH3, ID3, ID4, IGFBP1, IGFBP2, ILF2, KDM3A,
LINC01565, PDIA6, PRPF18, RAB3GAP2, SLC22A17, SPAG7, TLCD3A, TP53BP2, ZSCAN12, ZSCAN16, ZYX, ZZEF1
